Gene list: CPC006 SW948 6H-hki-272-10.0
Species: Homo sapiens
Database: Enrichr library LINCS L1000 Chem Pert
Set type: genes differentially expressed after treatment with a drug or compound
Resource: https://clue.io/

Up-regulated or higher (42):
- AASS (aminoadipate-semialdehyde synthase)
- ACTG1 (actin gamma 1)
- ADH5 (alcohol dehydrogenase 5 (class III), chi polypeptide)
- ASRGL1 (asparaginase and isoaspartyl peptidase 1)
- CACNG5 (calcium voltage-gated channel auxiliary subunit gamma 5)
- CACYBP (calcyclin binding protein)
- CALM1 (calmodulin 1)
- CALU (calumenin)
- CBLL1 (Cbl proto-oncogene like 1)
- CDC14B (cell division cycle 14B)
- CFLAR (CASP8 and FADD like apoptosis regulator)
- COCH (cochlin)
- DCAF6 (DDB1 and CUL4 associated factor 6)
- DECR2 (2,4-dienoyl-CoA reductase 2)
- DLEC1 (DLEC1 cilia and flagella associated protein)
- GHRHR (growth hormone releasing hormone receptor)
- HDGFL3 (HDGF like 3)
- HTR5A (5-hydroxytryptamine receptor 5A)
- HUS1 (HUS1 checkpoint clamp component)
- IL17RC (interleukin 17 receptor C)
- INF2 (inverted formin 2)
- ITGA4 (integrin subunit alpha 4)
- JUN (Jun proto-oncogene, AP-1 transcription factor subunit)
- KDM4A (lysine demethylase 4A)
- KLF2 (KLF transcription factor 2)
- LDOC1 (LDOC1 regulator of NFKB signaling)
- MELK (maternal embryonic leucine zipper kinase)
- MPC2 (mitochondrial pyruvate carrier 2)
- MVB12B (multivesicular body subunit 12B)
- NEU2 (neuraminidase 2)
- NOTCH1 (notch receptor 1)
- NOX4 (NADPH oxidase 4)
- P2RY2 (purinergic receptor P2Y2)
- PKP3 (plakophilin 3)
- PLCE1 (phospholipase C epsilon 1)
- POU3F2 (POU class 3 homeobox 2)
- PTPRC (protein tyrosine phosphatase receptor type C)
- RBCK1 (RANBP2-type and C3HC4-type zinc finger containing 1)
- RGS9 (regulator of G protein signaling 9)
- SNCA (synuclein alpha)
- TCERG1 (transcription elongation regulator 1)
- TRIM13 (tripartite motif containing 13)

Down-regulated or lower (32):
PHC1, ARL6IP4, DOT1L, INPP1, PIK3R3, TNIP1, ABCA5, HDAC6, ETV6, CPNE6, CD209, BZW1, CYP2R1, CCL5, SKIC2, CAPRIN2, ATP2A3, SPAG7, AAK1, PRKACA, CACNB1, STK38, PRB1, GYG2, CREBBP,
DNTTIP2, NIPSNAP1, GATA3, GOLPH3L, COMMD8, DOCK9, RXYLT1
